Organism: Homo sapiens
Source: Enrichr library LINCS L1000 Chem Pert
Set type: genes differentially expressed after treatment with a drug or compound
Resource: https://clue.io/

Up-regulated or higher (86):
AURKA, CYTH1, FOXM1, EYA2, NR0B1, ULK2, TRAPPC3, CD4, ADD3, ACO2, FUBP1, CYP1A2, HMGN5, ZNF83, RPS6KB1, NRL, RAC2, FGF21, ERG28, PPP2R5A, FZD9, MGRN1, PLA2G2E, CCNA2, NRP1,
GJD2, CYP2E1, BCAT2, DKK3, PDE4DIP, KIAA0485, CALCRL, NCR1, NPAS1, ZNF10, DENR, NSUN6, HHEX, HUNK, HK1, DKFZP434A062, ADCY9, CALHM2, ZNF821, NPDC1, DOCK6, NR0B2, SLC25A13, FDFT1, ASAH1,
ALMS1, ACTL7A, OGT, NOTCH2, ATF4, NRIP3, POLR2I, REEP4, KCNN4, TCF12, KRT31, GRIK1, FBXO9, GAD2, DEFB1, AFF1, INTS9, PKLR, ITGA8, COX7A2, GUSB, ENTREP3, CUL5, ASB8, GRM4,
GGT1, ITCH, ANKRD2, BTF3P11, DCAF11, PGAM1, CLIP1, PPP1CA, GAPDH, ATAD2, NR4A3

Down-regulated or lower (91):
- ADAMTS7 (ADAM metallopeptidase with thrombospondin type 1 motif 7)
- AGFG2 (ArfGAP with FG repeats 2)
- AKR1B1 (aldo-keto reductase family 1 member B)
- ANKRA2 (ankyrin repeat family A member 2)
- APBB2 (amyloid beta precursor protein binding family B member 2)
- APOC2 (apolipoprotein C2)
- AQP1 (aquaporin 1 (Colton blood group))
- ARHGAP25 (Rho GTPase activating protein 25)
- ARID5B (AT-rich interaction domain 5B)
- ARL4D (ARF like GTPase 4D)
- ARMC9 (armadillo repeat containing 9)
- ASAP3 (ArfGAP with SH3 domain, ankyrin repeat and PH domain 3)
- ATP2B3 (ATPase plasma membrane Ca2+ transporting 3)
- BABAM2 (BRISC and BRCA1 A complex member 2)
- BCLAF1 (BCL2 associated transcription factor 1)
- BIN1 (bridging integrator 1)
- BTN2A2 (butyrophilin subfamily 2 member A2)
- C11orf71 (chromosome 11 open reading frame 71)
- C2 (complement C2)
- CALU (calumenin)
- CAMK1G (calcium/calmodulin dependent protein kinase IG)
- CARMIL1 (capping protein regulator and myosin 1 linker 1)
- CCDC59 (coiled-coil domain containing 59)
- CCN2 (cellular communication network factor 2)
- CCR9 (C-C motif chemokine receptor 9)
- CDC40 (cell division cycle 40)
- CDK10 (cyclin dependent kinase 10)
- CEP57 (centrosomal protein 57)
- CEP85 (centrosomal protein 85)
- CHI3L1 (chitinase 3 like 1)
- CHMP1B (charged multivesicular body protein 1B)
- CITED2 (Cbp/p300 interacting transactivator with ED-rich tail 2)
- CLDN7 (claudin 7)
- CNPY2 (canopy FGF signaling regulator 2)
- CPNE6 (copine 6)
- CYP1A1 (cytochrome P450 family 1 subfamily A member 1)
- DCUN1D4 (defective in cullin neddylation 1 domain containing 4)
- DDX60 (DExD/H-box helicase 60)
- DLEC1 (DLEC1 cilia and flagella associated protein)
- ECEL1 (endothelin converting enzyme like 1)
- EML3 (EMAP like 3)
- EPHA3 (EPH receptor A3)
- EPO (erythropoietin)
- F11R (F11 receptor)
- FAM149B1 (family with sequence similarity 149 member B1)
- FAT1 (FAT atypical cadherin 1)
- FBXO9 (F-box protein 9)
- FKBP4 (FKBP prolyl isomerase 4)
- FNBP1 (formin binding protein 1)
- FOXO1 (forkhead box O1)
- GAA (alpha glucosidase)
- GDF10 (growth differentiation factor 10)
- GINS4 (GINS complex subunit 4)
- GPC1 (glypican 1)
- H2BC8 (H2B clustered histone 8)
- HDGFL3 (HDGF like 3)
- HLA-DMA (major histocompatibility complex, class II, DM alpha)
- HOMER2 (homer scaffold protein 2)
- IDH2 (isocitrate dehydrogenase (NADP(+)) 2)
- IKBKE (inhibitor of nuclear factor kappa B kinase subunit epsilon)
- JPT2 (Jupiter microtubule associated homolog 2)
- KIF14 (kinesin family member 14)
- KLHL21 (kelch like family member 21)
- LMF2 (lipase maturation factor 2)
- LPGAT1 (lysophosphatidylglycerol acyltransferase 1)
- NIPSNAP2 (nipsnap homolog 2)
- NMT1 (N-myristoyltransferase 1)
- NOTCH1 (notch receptor 1)
- OPLAH (5-oxoprolinase, ATP-hydrolysing)
- PNMA2 (PNMA family member 2)
- PRCP (prolylcarboxypeptidase)
- PTK2B (protein tyrosine kinase 2 beta)
- RC3H2 (ring finger and CCCH-type domains 2)
- REX1BD (required for excision 1-B domain containing)
- RGS2 (regulator of G protein signaling 2)
- SH3BP5 (SH3 domain binding protein 5)
- SLC5A6 (solute carrier family 5 member 6)
- SMNDC1 (survival motor neuron domain containing 1)
- TNIP1 (TNFAIP3 interacting protein 1)
- URI1 (URI1 prefoldin like chaperone)
- UTP14A (UTP14A small subunit processome component)
- XBP1 (X-box binding protein 1)
- ZNF783 (zinc finger protein 783)
- ZNF787 (zinc finger protein 787)
- ZNF79 (zinc finger protein 79)
- ZNHIT2 (zinc finger HIT-type containing 2)
- ZNHIT3 (zinc finger HIT-type containing 3)
- ZNHIT6 (zinc finger HIT-type containing 6)
- ZSCAN12 (zinc finger and SCAN domain containing 12)
- ZSCAN16 (zinc finger and SCAN domain containing 16)
- ZYX (zyxin)

Set: CPC002 HA1E 6H-pp 2-10.0
